# CPC012 VCAP 24H-BRD-K56196992-10.0

Organism: Homo sapiens
Source: Enrichr library LINCS L1000 Chem Pert
Set type: genes differentially expressed after treatment with a drug or compound
Resource: https://clue.io/

Up-regulated or higher (106):
ABCC6 ABCC8 ACAA2 ACTB ADAMTS8 ADAR ADCY9 ADCYAP1 ADH5 AHCYL2 ALDH1A3 ANK2 ANKRA2 APIP APOE ARHGAP33 ARHGEF3 ASIC2 ASMT ATP2B1 ATXN2L B9D2 BAHCC1 CACNG5 CAPN1
CCDC144A CCDC15 CDK8 CEP72 CEP85 CETN1 CFH CHRNA5 CLCNKB COCH COPZ2 CREBBP CTBP2 CUL5 CYP2R1 DCAF11 DKK3 DNAH6 DPF2 DSG2 EHD2 EIF1AX ELSPBP1 EPS15 ETV2
EXOG FAM131B FAT1 FLNA GFAP GPD2 GPR137 GYG2 HBB HLF HNRNPA3 IFT81 IL1R2 IL22RA1 INE1 INHBE IQGAP1 ITGA2B ITGB3BP ITGB5 KCNJ12 KIF17 LINC01565 LRFN4 MAP2K2
MELK MEST MTMR7 NCR3 NOX4 NPY NRSN2 NRTN OR2S2 OTUB1 PGM5 PKLR PKP3 PLS1 PMM2 PNMA2 POGLUT2 PPIL2 PPP2R5D PRDM5 PSG1 QKI SKIC2 SORBS3 SPAG7
SYNGR3 TCF12 TM4SF1 TMEM97 TNFRSF11B WASHC3

Down-regulated or lower (115):
ABCA6 ABCF1 ACSL3 ACTB ADAMTS6 ADGRE5 ADH5 AFF1 ANXA2P3 APBA2 ARFGEF1 ARHGAP25 ASGR1 ASIC1 ASIC3 ATG4B ATM ATP6V0A2 ATP6V0C BAD BID BIRC5 C19orf53 C6orf62 C8A
CABIN1 CAMKK2 CAPN2 CCT5 CD40 CDK5R1 CDS1 CEP43 CETN3 CHD9 CHI3L1 CHRNE CINP CMA1 CMPK1 CNGB1 CNOT4 CNTNAP1 COL6A1 CPNE3 CR2 CRK CSNK2A2 CTNND1 CTTN
CYB561D2 CYP1A1 DCTN1 DDR1 DDX5 DKC1 DNAJB5 DNAJC4 DNAJC9 DOK1 E2F5 EED EML3 ERBB2 ETNK2 FBXO11 FCGR2C FETUB FNTB FZD7 GAD1 GATA3 GFRA4 GLOD4 GOLPH3L
GUK1 H2AC11 HAB1 HECW1 HIF3A HIGD1A HLA-DRA HR44 HRH3 ICA1 IGHM JADE2 KANSL1L KDM5A LINC02249 MBNL2 MYL9 NIBAN1 OR10J1 PCNX4 PIK3R3 PLXND1 PMVK PRKACA PRR16
PSME1 PTPRK RFX5 RIDA RPL39L SENP6 SLC25A46 SLF2 SPTAN1 SRC TENT4A TLE1 TPD52L2 UBE3C ZMYM2
